Organism: Homo sapiens
Source: Harmonizome dataset LINCS L1000 CMAP CRISPR Knockout Consensus Signatures
Set type: gene perturbation
Association: gene-gene associations by differential expression of gene A following perturbation of gene B
Measurement: gene expression by L1000 assay

Increased expression (250):
TLR4, NFKBIE, TLCD3A, CHP1, FABP4, PRR7, XIC, LXN, ALDH5A1, CA12, POSTN, MGLL, JAG1, RELB, CRABP1, KCNJ15, CHRDL1, IGFBP4, SLC4A4, AKR1B10, CXCL14, MGP, FABP5, PPFIBP2, CXCL5,
TGFA, CD36, TUBB2A, ADIRF, PCNA, CDH1, TNFAIP3, NTRK2, RIPK2, FOXC1, TPD52, BAG3, AMDHD2, CFD, DIAPH2, MCAM, TRAF3, GCH1, HSPA1A, KLF4, GTF3A, SORBS1, TIMP4, EREG, NUDT4,
TCIM, H2BC9, AKAP12, PHLDA1, H2AC6, BHLHE41, RGS5, CRIP1, GPRC5B, SEMA3G, ERAP2, MUC5AC, AGTR1, RAB4A, ADM, ALDH3A1, CA2, DMTF1, WFDC1, RXYLT1, KCNJ16, ERAP1, VWF, CHPT1, NMB,
MAN1C1, CXCL1, INAVA, GALNT14, PDCD4, NPY1R, SLC16A4, KCNJ2, PIP4K2C, PLA1A, TESC, CXCL3, PLEK, TICAM1, IFI27, CYP24A1, GALNT1, CYTL1, SPARCL1, LAMP3, PLIN1, RRAGD, FGFR1, H2BC5, PPIF,
CCDC88C, CSGALNACT1, BAMBI, TRIM9, RNF128, H1-2, STOM, G0S2, C5AR1, TARP, SLC22A4, HSPH1, SOBP, GPX2, TFF1, PCDH9, FA2H, MAFB, PYGB, ADIPOQ, SOX9, LHFPL6, RCAN1, KRT81, PMAIP1,
MYO1C, TM4SF1, UCHL1, BIRC3, CRCT1, NFE2L3, CCRL2, ASPH, PTCH1, AOC3, NES, EIF5B, WSB2, RASSF2, GABARAPL1, MXD1, PELI1, DDX42, RBM34, SPOCK2, CPA3, COL9A3, MICB, NOLC1, TOB1,
CX3CL1, SMC1A, FGF13, NPL, ADAMDEC1, CXCL12, CST1, BMP7, CRYAB, NPAS2, MFSD1, INSL4, BOP1, CBFB, MARCKSL1, MTARC2, MCOLN1, IARS2, TBX2, APOBEC3A, CHST2, XK, OSBPL11, GALNT6, ASAP1,
PELI2, TSPAN8, CYP26B1, AK4, CPVL, LIPT1, SULT1C2, SLC7A1, SORBS3, CAST, HOXD1, CD83, SPARC, TFRC, PDZK1IP1, KAT7, CYP3A5, ITGA7, CORO1C, PTHLH, FKBP10, RETREG1, ARL4A, ACKR1, GSPT2,
SAP18, DOK4, NR1H3, BCL3, EEF1A2, DDIT3, IL17RB, ZMYM2, PLAAT3, ITIH5, LGALS13, MALL, AQP9, ISCU, PUS7, PTGER2, NLRP2, LCP1, TRIM16, CDKN1A, TSPYL5, A2M, CD44, L1CAM, HILPDA,
EGR1, VGF, BGN, TMEM100, ACP5, GPM6B, NOTCH3, MTCL1, DHDDS, LY6D, RASA4, ETV4, CXCL6, RDH5, SLC16A6, HSPB8, LRP4, SLURP1, DNAJC12, ADGRG2, SET, SLC35F2, BPHL, PSPC1, RRAD

Decreased expression (249):
ADI1, MAGEA3, RPS4Y1, RB1, NUSAP1, S100A9, DHRS2, CX3CR1, CLGN, GUSBP3, PXDN, ALDH1A2, HPGD, MDK, NEAT1, MEF2C, SPON2, PEG3, KDM5D, FST, COL4A5, TMSB15A, FOLR1, MEIS2, GAS1,
IKZF1, S100A2, LCN2, COMT, S100A8, C3, SEMA3C, PENK, SYT1, LGALS1, PDZRN3, TIMP3, RPL10, MT1E, LMO2, PPL, EIF1AY, SLPI, TWIST1, STUB1, CIAO3, NUPR1, PCLAF, DCN, PEG10,
IDH1, TBC1D9, APOB, APOA1, KCTD5, TOX3, BST2, MAGEA12, LAMP5, CARMIL1, HP, HPGDS, SNAP25, ANPEP, DACH1, LOX, EMX2, RBFOX2, EXT1, MOXD1, AHCYL1, TMEM158, ENC1, ASS1, TREM2,
COLEC12, HOXB2, WSB1, PERP, STRN3, DCAF6, DDX3Y, NRGN, GATA6, CAMKK2, KLF3-AS1, PIEZO1, LRRC8D, MB, CTSZ, MAGEA1, GAS6, OAZ1, FTH1, PLXNB2, LRRC15, ABHD17A, NCAPD2, MEIS1, CHKB,
NEFH, STK25, FADD, ZNF91, SERPINB2, PIH1D1, LY86, ADCY7, YPEL1, LRRC40, PPFIA1, GATA2, GPX1, IRS1, ZNF652, CD55, CD99, PFDN4, BABAM1, USP32P2, HPCAL1, FBXL7, NUMA1, MS4A6A, HMGB2,
PLD3, GCLM, CD9, CLDND1, NFE2, SGMS1, KIAA0930, DPYD, CTNND1, CYBRD1, HMGCS2, PDGFRA, ALDH3A2, CD300A, TRIO, ZNF721, ALB, NR2F1, SERPINB6, NPM3, TNNI2, RECQL, CD200, PLXNC1, CDC42EP3,
TOB2, NNMT, VEGFC, UBE2E1, EMP3, PSD3, FAM107A, ZNF160, ARAP1, VSIG4, AHR, DPYSL2, KRT7, ZFPM2, ATP8B1, SOCS5, MSRB1, GLIPR1, MEG3, AK1, PLA2G4A, MS4A4A, ITGB3BP, PANK3, PRR11,
CAMK1, FAM114A1, NAXD, ESR1, STAM, MYL6B, PIP, PPP4C, GPSM2, DSP, NDP, GJA1, SOX11, GULP1, SLIT2, RGS1, QPRT, SERPINE2, FBN2, TPM4, CYB5A, AKR7A2, TSPYL4, APOA2, ADAMTS1,
NAV3, C1orf115, FZD2, PCGF3, AAMDC, MPRIP, SKP2, BPIFA1, PCP4, USP7, SFRP1, TDO2, GLS, FBN1, RSBN1, C4BPA, PLEKHO1, PPP2R1A, SLC39A6, DHRS1, MACROH2A1, MFAP3L, OSR2, USP9Y, FTL,
CAPN2, FSD1, PRC1, NPTX1, SLC25A24, CASP1, WASF1, PPP3CB, IGFBP6, SHB, TMEM45A, MLLT3, SERPIND1, SDC1, TCF21, GMPR, AIM2, RBFOX1, CCNA2, SOD2, HLA-DQA1, TPGS2, AKR1B1, GOLGA8A

Gene list: HIBCH
3-hydroxyisobutyryl-CoA hydrolase. This gene encodes the enzyme responsible for hydrolysis of both HIBYL-CoA and beta-hydroxypropionyl-CoA. Mutations in this gene have been associated with 3-hyroxyisobutyryl-CoA hydrolase deficiency. Alternative splicing results in multiple transcript variants.[provided by RefSeq, May 2010] (NCBI Entrez Gene Database, 26275)
Link: https://ncbi.nlm.nih.gov/gene/26275
